Gene list: GSE168458 1 V 3 DISULFIRAM MOUSE
Species: Mus musculus
Database: Enrichr library RummaGEO DrugPerturbations 2025
Study: GSE168458
Set type: genes differentially expressed after treatment with a drug or compound
Resource: https://rummageo.com/

Up-regulated or higher (1263):
B4galnt4, Mycbp2, Kif5c, Ube2l6, Brca1, Myo1g, Bak1, Gdf3, Fadd, Sf3b3, Pvrig, Dennd4a, Lgals8, Fcrlb, Traf1, Ppp1r18, Tnfaip2, Parp12, Jpt2, Tbx21, Idnk, Ccdc122, Aoah, Il4ra, Uggt1,
Ppa1, Taf1d, Il21, Tbc1d23, Lap3, Stk26, Cst7, Trps1, Slc7a8, Mapkapk3, Stk10, Exosc8, Cd22, Abhd12, Cd300lf, Sting1, Treml2, Coro1b, Satb1, H1f4, Slamf1, Ehbp1l1, Prc1, Mapkapk2, Cep55,
Ube2c, Rnase6, Cxcl17, Incenp, Rap2b, Ccrl2, Proz, Pgam1, Ms4a14, Il21r, Lnpep, Trip13, Themis, Secisbp2, Zfc3h1, Ska1, Xdh, Parm1, Fgl2, Cep192, Mcm3, Gpr65, Best1, Agap2, Grk2,
Mab21l3, Vcam1, Itpk1, Hells, Rad21, Susd6, Clic1, Muc5ac, Cxcr3, Rgs10, Npm1, Atp6ap1, Crmp1, Cd40, Gns, Csnk1g1, Cyfip2, Prex1, Slc39a14, Lrrc8c, Ubd, Pak2, Rac2, Gsdmd, Tnip1,
Ipcef1, Fnbp1, Ctsa, Slc16a3, Gpr18, Nfkbie, Tbc1d1, Fscn1, Gprin3, Tyrobp, Ifnar2, Arnt2, Ctsd, Dpys, Samd3, Septin1, Uba7, Pcdh15, Skap2, Adar, Gja1, Tubb4a, Nono, Spon2, Axl,
Rp2, Rad18, Acox3, Ly6e, Chd8, Muc20, Ets1, Plaat3, Cyp4v3, Nabp1, Lpxn, Kif15, Prelid1, Cp, Cd8a, Rab32, Plet1, Exoc3l4, Insl6, Id2, Tnip3, Vav1, Tbcd, Pigr, Pkmyt1,
Actr2, Dlgap5, Itgae, Cd226, Traf3ip3, Mefv, Tfe3, Tmem131, Arhgap45, Tldc2, Orai2, Ptk2b, Scn1a, Slamf8, Gramd2b, Ube2d3, Prkcb, Kif21b, Lat, Rmi2, Cln5, Stat4, Mbnl1, Ints9, Vmp1,
Plau, Cyba, Mbd2, Gas7, Kcnn4, Socs1, Lta, Runx2, Slamf6, Icam1, Ckap2l, Ly9, Mpzl3, Atad1, Tmem71, Cers6, Trim59, Clta, HLA-DQA1, Plcg2, Slc25a45, Ccna2, Steap4, Camk4, Psmb9,
Klrg1, Nod2, Pstpip2, Apbb1ip, Tmsb4x, G6pdx, Dnah17, Pabpc1, Stat3, Fes, Tasl, Gas2l3, Kpna3, Kif14, Dennd4b, Tapbp, Siah3, Vcpip1, Mms22l, Ido1, F10, Il2rb, Topbp1, Tlr7, Pstpip1,
Zap70, Bmal1, Msr1, Tgfb1, Arhgdib, Pik3ap1, Cyrib, Ptgs2, Dpp3, Ogfr, Rph3a, Pigq, Tlr1, Pa2g4, Tmem229b, Parp8, Eif2ak2, Adam19, Bcl2l11, Cd79a, Arhgap25, Cfl1, Il1a, Cd52, P2rx7,
Fndc9, Osbpl3, Clec4e, Eif5a, Marcksl1, Mgat4a, Kmt5a, Eef1g, Mthfs, Pde1b, Ect2, Dusp5, Aim2, Cep170, Blacat1, Dusp2, Pdia3, Stmn1, Clec7a, Fcer1g, Rfwd3, Hcar2, Hck, Txk, Crybg1,
Litaf, Cdc42, Abcc4, Usb1, Rest, Fam78a, Kntc1, Mlkl, Ell2, Zfp518a, Cybb, Tcirg1, Cd6, Insm1, Ctla4, Cd68, Smox, Rab8b, Grap2, Bin2, Pik3cg, Sidt1, ZNF831, Batf2, Atxn7l1,
Etnk1, Il18rap, Srgap2, Ubash3b, Nup98, Slc7a11, Cep85, Slc15a3, Depdc1a, Anpep, Iqgap2, Map3k1, Fam217a, Cd3e, Hap1, Gbgt1, Pip4k2b, Itgax, Nfkbib, Rap1gap2, Itga4, Sgo1, Spi1, Galnt7, Zeb2,
Irag2, Chuk, Il12rb1, Gbf1, Tmem171, Bhlhe40, Rasgrp1, Nup210, Traf3, Foxm1, Syngr2, Nfatc1, Gusb, Ctsc, Mtbp, Cdc5l, Slc13a2, Gpr35, Cep128, Lsp1, Csmd1, Slc2a3, Ptbp3, Ak2, Prr13,
Hrob, Tomm34, Mafb, Ncf4, Nek6, Larp1, Il27, Mcm2, Cd3g, Setdb2, Fcrla, Mxd1, Cd19, Lmnb1, Syt8, Rgs19, Sod2, Pdcd1, Ppp1r15b, Tbc1d10c, Pold2, Itln1, Dock10, Eme1, Dip2b,
Plekha7, Tmpo, Fyn, Capza2, Dnah8, Aida, Cnot6l, Neurl3, Il18bp, Camk1d, Slc16a10, Skap1, Lst1, Birc2, Tep1, Slc5a1, Hmgn2, Tbxas1, Calhm6, Psmb3, Arhgap11a, Plbd1, Arl5c, Spag5, Cd37,
Shisa5, Timp1, Lrrc40, Bscl2, Malt1, Rbpj, Pcna, Syk, Runx3, N4bp2l1, Grn, Kif24, Parvg, Kif2c, Il1r2, P2ry14, Prkcd, Bcl3, Ncaph, Mmp25, Jak2, Gmip, Tpm3, Rhog, Stx11,
Clec12a, Rab4b, Polr3a, Rtp4, Blnk, Rhoh, Rnf115, Actb, ZNF292, Atp6v1b2, Ppt1, Ass1, Usp16, Carns1, Ly75, Srcap, Apol6, Bri3bp, Rnf166, Cdk1, Cd274, Myo1f, Pds5a, Tm6sf1, APOBEC3H,
Pou6f1, Lipa, Ncapg2, Top2a, Lcp1, Mki67, Gapdh, Zdhhc13, Zmym3, Dock2, Ifi30, Cd28, Inpp1, Esyt1, Chek1, Cd79b, St3gal1, Card9, Samd9l, Cd38, Cd2, Rbl1, Socs3, Taf9, Arrb2,
Trim26, Dhcr7, Il17ra, Pik3cd, Glrx, Nemp2, Tnfsf8, Cbl, Tap2, Chrm4, Atp8b4, Trem1, Cfp, Btk, Entrep3, Bzw1, Plcb2, Cenpe, Cd83, M6pr, Arhgap30, Cfb, H1f1, Stat2, Rasa3,
Igf2bp1, Hps3, Tnfrsf1b, Cd72, Cmtm7, Tec, Ddhd1, Coro1a, Klhl25, Mob3a, Arpc5, Rasl11a, Psme1, Dmbt1, Erap1, Rps6ka1, Scimp, Tapbpl, Fermt3, Mgat4c, Nlrc3, Cd86, Arid5b, Znrf1, Slx4ip,
Herc3, Itgb7, Stap1, Pfn1, Bst1, Fth1, Rnpep, Misp, Ulbp1, Wipf1, Clip4, Arap1, Trappc14, Dgka, Nrp2, Procr, Ccng1, Ccnb2, Dtx3l, Tnfaip8, Laptm5, Hps1, Grb2, Aqp9, Tpi1,
Cd96, Mical1, Trpm2, Cd5, Scpep1, Ctsh, Inpp4b, Tspan14, Gnpda1, Inpp5d, Parp10, Pou2f2, Ncoa7, Il2rg, Ifnar1, H3c13, Pnp, Gsr, Afg2b, HLA-DMB, Fkbp15, Lyn, Limd2, Parp3, Ube2k,
Slc7a2, Ubash3a, Pkm, Uba1, Ptpn22, FCGR1A, Sack1f, Fxyd1, Soat1, Aif1, Kif20a, Il1rn, Tk1, Fen1, Cass4, Ccr2, Coro7, Plcl2, Nckap1l, Tpr, Hk3, Gzma, Lax1, Septin6, Smchd1,
Msrb1, Nfam1, Themis2, Clec5a, Il12rb2, Ttk, Nherf1, Pim2, Ptpn7, Ccr1, Vps39, Dtx4, Gtse1, Plagl2, Tfdp1, Mak16, G3bp2, Muc4, Arid5a, Pkib, Ikzf3, Tifab, Spcs2, Tor3a, Tpx2,
Dna2, Rassf4, Rab43, Vta1, Igf1, Usp18, Lyst, Gpr68, Psd4, Gck, Myof, Tnfsf14, Mx1, Zmynd15, Sidt2, Asb13, Scfd1, Icos, Gatm, Rftn1, Nusap1, Ralgds, Or5i1, Slc4a7, Ffar2,
Prr11, Dnmt1, Fam111a, Kbtbd11, Cd44, Kif11, Itpr1, Fmnl1, Plekhn1, Rel, Ampd2, Sh3pxd2b, Stard5, Gpr132, Arpc2, Psme3, Ppp1r9b, C1qa, Il15, Sla, Alg6, Cdkn1a, Zc3hav1, Serping1, Btg1,
Kynu, Abr, Rbbp8, Nubp1, Hprt1, Ptprj, Sirpa, Capza1, Psen1, Camk2d, Aspm, Stk4, Atp11b, Tarm1, Eftud2, Map3k14, Tmem268, Surf4, Fbn1, Ctsw, Znfx1, Rbm38, Arsb, Hk2, Rapgef6,
Akna, Tnfaip3, Mvd, Ctss, Jak3, Aldh18a1, Gda, Csf1, Ammecr1, Pitpna, Rrm2, Batf, Fgr, Rfc5, Vnn1, Paxbp1, E2f7, Itih4, Saa4, Med1, Acp2, Bin1, Amer2, KIF4A, Myd88,
Bank1, Polq, Kcnab2, Sbno2, Cenpa, Sh3bp2, Cdcp1, Psma1, Ms4a7, Ric1, Cxcl13, Trip12, Nfatc3, Pole, Samhd1, Tgfbi, Mif4gd, N4bp1, Kif18b, Cyld, Fcho1, Cdca3, Slc31a2, Man1a, Msln,
Gars1, Rfx5, Creb5, Ciapin1, Scly, Card11, Il15ra, Mov10, Aup1, P2ry6, Fdxacb1, Rab27a, Ptpn6, Lacc1, Ahcyl2, Gsap, Adm2, Rgs14, Gmfg, Smap2, Slc68a1, Gnptab, Dcbld1, Grk6, Irf1,
Cd180, Rnf19b, Siglec1, Cndp2, Ppfia4, Brcc3, Pim1, Pdia4, Trp53, C1qb, Arrdc4, Cox5a, Plin2, Dclre1c, Tgif1, Il17a, Phf19, Lgals9, Hsp90b1, Mmp14, Arel1, Slc25a37, Ptprc, Ltb, Prdx5,
Mrpl38, Jak1, Tmem131l, Rubcnl, Hdc, Tmem106a, Ncf2, Cd4, Kpna2, Chl1, Dock5, Mtpn, Arhgap15, Psrc1, Pilra, Hjurp, Pik3r5, Zfp385a, Ptprh, Mcm6, Ctsz, Cep250, Igsf6, Gcnt1, Tmco4,
Atad2, Gpr31, Adora2a, Hcls1, Fbxo5, Ccl2, Nfatc2, Uhrf1, Marchf1, Jaml, Ptpre, Ttc39b, Cd8b1, Bcl11b, C1rl, Epsti1, Mob1a, Bub1, Casp8, Trex1, Ptbp1, Slc1a2, Ncapd2, Psat1, Rnaseh2b,
Mmp8, Rnf17, Evi2b, Ripk2, Mcur1, Noc4l, Irf4, Sharpin, Tmem123, Agtrap, Hvcn1, Zc3h12a, Nadk, Rgs16, Tnfsf10, Sh3bp1, Tubb3, Skil, Adap1, Cmpk2, Septin9, Psmb2, Xcr1, Trim21, Cd82,
Cldn4, Gpnmb, Myo5a, Acp5, Fgd3, Tlr3, Pde11a, Arhgap4, Gnl3, Was, Ms4a2, Mreg, Btla, Nampt, Clu, Hexb, Rassf5, Oas3, Psmb10, Il27ra, Nup205, Slc26a4, Ly86, Tent5a, Mctp2,
Ppp4r3a, Adam8, Pla2g4a, Gimap4, Cd14, Xylt1, Atp6v0c, Gimap8, C1qc, Sell, Itgb6, B4galnt1, Nectin2, Nsun7, Trafd1, Mis18bp1, Smc4, Sash3, Tor4a, Rnf114, Cenpi, Pak1, Psme2, Ddx39b, Gyg1,
Cdc6, Ripor2, Vxn, Mcm5, Il16, Mcm7, Cd84, Psap, Parp11, Lpcat2, Cdc20, Hpse, Plk1, Xaf1, Grina, Ppp3cb, Itk, Stil, Wdfy4, Heatr1, Ccl19, Cdca8, Acsl4, Pld4, B9d2,
Irf9, Ttf2, Lgals3bp, Rnf149, Rhno1, Ahcy, Gsdme, Csf2rb, Unc93b1, Rexo2, Evl, Sema4d, Slc2a6, Gngt2, Enc1, Rbm43, Ttc9c, Snx10, Dock8, HLA-DOA, Cap1, Anln, Panx1, Hif1a, Mitf,
Fasl, Mcm10, HLA-DOB, Ptafr, Cd53, Vasp, Tnfsf13b, Parp9, Irf8, Glipr1, Hsh2d, Tcf19, Tuba1b, Pclaf, Ttc39c, Gzmk, C3ar1, Zc3h7a, Knl1, Itgam, Stk17b, Arf6, Tnfrsf14, Elf4, Vps35l,
Gng2, Tacc3, Slc29a3, Kif23, Tnf, Actr3, Pbrm1, Nkg7, Lrrc8d, Hrh2, Rsad2, Jpt1, Rap1gds1, Ppm1h, Cd74, Tespa1, Tmc8, Cnot9, Alox5ap, Rad54l, Atrx, Csf3r, Cd276, Insyn2b, Lasp1, Ap3m1,
Plekho2, Slco4a1, Herc6, Tigit, Senp7, Polr3c, Dennd2d, Bmp2k, Snx20, Calr, Tnfrsf13b, Nsd2, Rrbp1, Tlr9, Ncf1, Nfkbid, Chaf1b, Cstb, Ccdc88b, Man2b1, Prkcq, Thy1, Pla2g7, Mknk1, Nsmaf,
Cmtr1, Slamf9, Basp1, Dock11, Map4k1, Tmem219, Pdcd1lg2, Hmga1, Irak3, Npas2, Tbc1d31, Lcn2, Pfkp, Or2i1, Spib, Tent2, Tifa, Dexi, Impa2, Il10ra, Def6, Nupr1, Rnf213, Ptger4, Tagap,
Clec4d, Fyb1, Cd27, Far1, Adgrg5, Dhx58, Usp12, Pip4k2a, Ttc7, Rnf14, P2ry13, Il2ra, Sh3bgrl3, Kars1, Plek, Capg, Adgre1, Hivep3, Copz1, HLA-DMA, Gzmb, Knstrn, Bub1b, Fam107b, Hmox1,
Itgb2, Chi3l1, Mybl2, Hyou1, Stmp1, Hcst, Stam2, Ifih1, Ctsb, Sh3kbp1, Ppm1g, Acod1, Cxcl9, Sp100, Rasa4, Apobec1, Lcp2, Lgmn, Ifng, Arhgap26, Cotl1, Slc26a9, Papola, Il18r1, Itgal,
Sesn3, Sla2, Fcer2a, Med24, Ntaq1, Tcf7, Nos2, Sh2d2a, Fanca, Zc3h12d, Gpr84, Cyth4, Cx3cr1, H13, Pglyrp1, Tnfaip8l2, Emilin2, Plac8, Has2, Sgpl1, Rfc2, Srgn, Slamf7, Nlrp1a, Fxyd5,
Ccl5, Daxx, Ptp4a2, Wars1, Cenpt, Accs, Gtpbp1, Fpr2, Cd2ap, Manf, Cdca2, Stat1, Cdc42se1, Nlrp3, Smpdl3b, Glipr2, Sfrp1, Vrk2, Trpv2, Ikbke, Srsf9, Slc6a4, Fhl3, Relb, Fryl,
Acap1, Espl1, Csf1r, Il1b, Furin, Clcn7, Atad5, Tlr2, Cd48, Gm2a, Flrt3, Irf5, Rhof, Xpo6, Cxcl16, Rigi, Tank, Zup1, Dnase1l3, Gpsm3, Sppl2a, Psmb8, Rab20, Atf7ip, Mfsd1,
Spata13, Nlrc5, Washc3, Rb1, Vars1, Fcmr, Slc43a2, Iqgap3, Nfkb1, Il23r, Dbnl, Farsb, Etv6, Ccnb1, Coro2a, Rpf2, Ywhah, Arhgap9, Rab7b, Cks2, Syt11, Dennd1c, Ptprcap, Cxcr2, Plekhg4,
Gna13, Vdac2, Fuca2, Slc11a1, Hmgcr, Nfkbiz, Sult6b1, Sema4a, Cnot1, Cntrl, Sun2, Baz1a, Cenpf, Cd300a, Ifit2, Racgap1, Rinl, Tmprss4, Nfkb2, Rhoa, Ikzf1, Irf7, Mad2l1, Ints7, Rasal3,
Selplg, Ciita, Adam17, Cd247, Mrps33, Dck, Apaf1, Ticrr, Ptges, Tap1, Lck, Parp14

Down-regulated or lower (1102):
Fry Arvcf Socs2 Cdc42bpb Gpr17 Palld Rnf141 B4gat1 Rgs12 Smad6 Six4 Adgrl4 Rgcc Lifr Ptpn14 Ism1 Myo1d Amotl2 Myh10 Tbx4 Dusp7 Svep1 Upp2 Crispld2 Slc7a10
Mlc1 Prelp Nptxr Rapgef5 Upk3b Flvcr2 Pald1 Edn3 Ppp1r1b Adcy4 Myl9 Capn2 Kank2 Slc6a2 Megf6 Gucy1b1 Usp54 Cdc42bpg Egfl7 Arhgap42 Klf15 Ak7 Col23a1 Slc24a4 Ang
Postn Ppp1r14a Exph5 Adcy5 Prkg1 Myh7 Ctnnd1 Angpt1 Tmem245 Map7d3 Plac9 Camsap1 Cfap70 Adamtsl2 Nkain4 Pmp22 Gpat4 Eda Arhgap35 Gpr155 Limk1 Otud7b Bcar1 Zfp704 Mrpl57
Rap1gap Pim3 Cep85l Tsc2 Sema5a Crim1 Sord Mat2a Ltbp4 Fhdc1 Sh3rf2 Tmem63b Ccdc40 Erich3 Nedd4 Epn2 Atp1b1 Atrn Smim44 Nbeal1 Rasal2 Pdzd2 Fxyd6 Ppl Pygm
Sytl1 Ptgis Cds2 Sox5 Wfdc8 Pkp4 Irs2 Mn1 Nicol1 Ndrg2 Vtn Stt3b Fmod Cd300lg Per3 Fez2 Tspan2 Peli2 Pecam1 Ciart Myo1b Tat SPATA31F1 Pkd2 App
Emp2 Tamalin Tbx3 Fam193b Net1 Scgb3a2 Tmem276 Prkcz Ppp1r13b Frmd6 Rnf167 Brwd1 Golm2 Itpripl2 Calcoco1 Jup Nr2f6 Ednrb Cbx6 Tmtc1 Casz1 Rbp1 Ahsg Tbx5 Lrrc32
Gask1b Scel Magi3 Syne2 Phactr1 Zfand2b Garre1 Clic6 Dpep1 Bmp3 Shank2 Chrm2 Tgfbr3 She Ccdc9b Tspan13 KIAA0408 Crip2 Snrpn Tmem205 Dll1 Fmnl3 Arrdc3 Stard10 Fat4
Scn3a Hspg2 Trip10 Septin4 Cavin2 Flot2 Tmem119 Rgmb Afdn Fam76a Maml3 Map3k6 Gprc5b Gsg1l Bcam Elapor1 Susd5 Aard Elovl5 Sema6a C2cd2l Aebp1 Itga6 Scube2 Gps1
Lamb1 Zfp592 Dnah10 Id1 Itgbl1 Prickle2 Baiap2l1 Kif1c Zcchc14 Spock2 Myh7b Ptp4a3 Mylk Ppm1f Ddr2 Tafa1 Osbpl5 Pcdh20 Timp3 Plpp1 Cd99l2 Pknox2 Pja2 Pttg1ip Lyve1
Fat3 Rbpms Hipk3 Plxna2 Mier3 Cyyr1 Mmp28 Ccbe1 Podn Sgcd Atp11a Cdh16 Arhgef12 Fancc Mfsd2a Plekhh1 Arhgap31 Dll4 Tbc1d30 Cyp2s1 Syde2 Npr3 Eogt Wfikkn2 Gna11
Smoc2 Tfdp2 Notch1 Pitpnm3 Sort1 Twsg1 Tspan9 Nectin3 Pcolce2 Sh2b3 Nr1i2 Cavin1 Tns1 Bmp1 Slc16a2 Acta2 Prkci Adamtsl5 Adamts13 Tek Ccdc141 Mecom Tuba1a Tspan7 Aff4
Tmtc2 Micu1 Tmem212 Nckap1 Smurf2 Abi3bp Bcas3 Mturn Tmem252 Plscr4 Fam174b Btbd3 Abhd2 Col6a1 Tprg1l Wdfy3 Agap3 Zfp641 Kcnh6 Mmp15 Syde1 Stab1 Ica1 Ahnak2 Slit3
Tln2 Gna12 Rin2 Plcg1 Cyb5r3 Mamdc2 Myzap Aurkaip1 Nt5dc2 Abca5 Dele1 Pde5a Eml1 Ptprm Add1 Pla2g12a Cdo1 Lama4 Taok2 Glp1r Tagln Foxn3 Etv5 Dennd5a Otud1
Ajuba Sgce Ptpru Efnb1 Macrod2 Tppp3 Emc1 Foxf1 Wwtr1 Ptprf Plvap Kitl Mip Adgra3 Sptbn1 Mau2 Egflam Fmo2 Stard9 Prob1 Glb1l2 Tmod1 Plk5 Hspa12a Col17a1
Lmo7 Xkr4 Pcolce Rilpl1 Sbf2 Tuba8 Itga3 Rnf187 Ptch1 Dab2ip Dennd5b Macf1 Plxna4 Stbd1 Cdr2 Ppfibp1 Unc79 Prex2 Pdlim3 Akap1 Gng4 Nrbp2 Csrnp1 Ahnak Col6a2
Ivd Syne1 Ccn2 Pakap Pcnx1 Nherf2 Sft2d2 Erf Pcbp3 Ctdspl Lrp4 Mprip Sult1a1 Camsap2 Lgi3 ZNF180 Cenpw Hydin Creb3l2 Lypd2 L2hgdh Rac3 Lama2 Hapln3 Rtkn2
Kif1b Cav2 Sh3tc2 Gc Ryk Kcnq1 Flot1 Slco2a1 Aplp2 Scube1 Pde8a Rbp4 Mxd4 Hecw2 Cdhr3 P3h4 Msrb3 Tubb4a Abhd14b Scrn1 Fgfr1 Zbtb16 Lpar3 Ccdc152 Cdh13
Gpr146 Kif26a Hr Cbarp Mgat3 Fmo1 Ccny Jag2 2900026A02Rik Gabre Golga4 Pkig Krt7 Klf3 Dusp8 Chrdl1 Bcar3 Fbxo10 Mknk2 Sptan1 Dgkh Csrp1 Sec14l1 Timp2 Cfap126
Lpar1 Fmo3 Gata2 Tinagl1 Cadm1 Adarb1 Tcn2 Jade2 Igfbp6 Lrp5 Gucy1a1 Klhl5 Cdip1 Clic5 Nsg1 Mid1ip1 Ager Dusp14 Lamc3 Cnnm2 Klf4 Lrrc71 Phaf1 Gas6 Col12a1
Ttll7 Adamts15 Ptpn11 Fxyd1 Ppp1r9a Pcdh18 Sparcl1 Bcl7a Olfml2a Zfp697 Megf8 Bex4 Zbtb20 Prmt8 Ablim3 Mfhas1 Prss8 Bcl2l1 Pir Map1lc3a Plce1 Mtus1 Notch3 Hey1 Fam117b
Crebl2 Mpp3 Dgkd Kcnk2 Lrrc36 Hyal2 Acvrl1 Gnao1 Enho Ptgfr Zbtb4 Gpihbp1 Tmem38a Tssk2 Nr1d1 Bmpr2 Fzd8 Rusc2 Rbms3 Arhgef15 Zbtb47 Hdac7 Dusp1 Smtn Pak4
Nebl Marveld1 Amotl1 Tspan12 Col16a1 Adcy6 Rps28 Cyp4b1 Adcy8 Klhdc8b Vegfd Kctd10 Galnt15 Cyth3 Map4k2 Mpnd Utrn Kank3 Slc7a14 Fkbp9 Mxra8 Cracdl Serinc5 Cttnbp2nl Ttc28
Slc25a38 Phldb1 Ercc6 Tmem231 Maoa Mtcl1 Glis2 Dennd3 Neo1 Alg1 Des Hpgd Pgm5 Wwp1 Caskin2 Csnk1e Dock6 Btg2 Hspa1a Arhgap21 Pink1 Map1lc3b Cipc Ppp1r15a Plekha8
Ecm2 Adamts2 Serinc3 S1pr1 Hyal1 Angptl2 Fbln5 Ston1 Hspa12b Ttc3 Cox4i2 Cables1 Gpt Stim1 Hspb1 Hspb8 Zbtb38 Atp9a Scn7a Mcf2l Cd93 Mapre2 Cdc42ep4 P2rx6 Lpin1
Dnah6 Slc29a1 Rab6b Fgf14 Faim2 Emp1 Arhgef10 Errfi1 Mpp2 Lrpap1 Akap5 Clic3 Adgrl3 Igfbp3 Npr1 Cilp2 Tbata Ahdc1 Col4a5 Vapb Pcdh17 Mtcl2 Synm Reck Lepr
Lzts2 Notch4 Rasl12 Arap3 Rere Sfrp2 Fermt2 Aktip Gab1 Tns2 Lrrc24 Carhsp1 Strn3 C2cd2 Aqp1 Tbx2 Hypk Amh Sema3f Tmem259 Rassf9 Btbd7 Rnf186 Ptk2 Slco2b1
Rasgrf2 Tns3 Lmcd1 Ets2 Nr1d2 Eng Pde3a Mapt Gria3 Tppp Ogn Zmynd11 Jag1 Cspg4 Ccdc85a Herpud1 Mcam Sftpb Pde8b Ehd2 Kcnk4 Foxj1 Scand1 Erich6 Pdlim2
Tob1 Pi16 Slc16a7 Klf7 ZNF282 Aff3 Ephb4 Dnaja4 Fbxw8 Pltp Tjp1 Cped1 Medag Adamts1 Esr2 Zfp532 Tmem100 Svil Dnah5 Ankrd12 Mid2 Lama3 Thsd4 Gne Ipo13
Arhgap23 Smarca2 Pak1ip1 Prdx5 Acox1 Shank3 Ramp2 Dbp Cfap54 Ntn4 Vcl Ephx1 Sorbs3 Numb Jcad Tnxb Ace2 Ago4 Tacc2 Wwc1 Adcy9 Ptprd Fam171a1 Hmcn1 Rhoj
Clip2 Fads3 Nfib Lims2 Sned1 Qki Npr2 Eaf2 Chka Sox13 Rhob Ercc5 Ehd4 Akap12 Epb41l4b Adgrf5 Chchd10 Igf1r Lamc1 Lrrc17 Lpin2 Pex26 Tmcc2 Foxf2 Trak1
Zfhx3 Slc25a51 Pxdc1 Akap11 Bmp6 Hsd17b11 Ccdc30 Ctnna1 Cfap65 Ptprs Npw Slc18a1 Dchs1 Cpe Fam178b Ccdc157 Fam167a Zfp553 Tead2 Dnah9 Gpr4 Pdgfra Mfge8 Klc1 Als2cl
Exoc3l2 Rps27a Fhl1 Trpv3 Flywch1 Mical2 Adamts10 Rasgef1a Ralbp1 Sec14l3 Plekhb1 Ppp1r37 Mtch1 Aqp5 Glul Clec3b Ralgapa2 Spart Ptpn13 Lrrc14 Ggcx Secisbp2l Adipor2 Fam124a Bbs9
Cd36 Gpr137b Smim36 Bambi Myo5b Arl4d Anks1 Adgrg2 Aldh2 Slc25a23 Oplah Parva Vsig2 Adam22 Jmy Cpne5 Tdrp Slc23a2 Cyp19a1 Cav1 Banp Lingo1 Sgms1 Sema3g Herc2
Scgb1c1 KIAA0040 Plekhd1 Robo1 Myrip Unc13b Phldb2 Adrb2 Pofut2 Atp6v1c2 Smo Cdkn1c Celsr2 Nhlrc2 Hectd3 Stard8 Mylk4 Uqcr11 Cgnl1 Gpm6b Tie1 Clec14a Krt10 Grb10 Rnase4
Pde9a Capn13 Mtss2 Jph1 Ulk2 Synpo Cfap43 Adgrg6 Zkscan4 Cemip2 Mrpl48 Vasn Spon1 Cytl1 Tacc1 Phlpp1 Idh2 Rbms2 Rgma Trim44 Atp2b2 Tead1 Ptprb Sgpp2 Cdkl5
Pkd1 Prkd1 Ppp1r12c Pde4d Tead4 Gfra1 Sema3c Dipk2a Txnip Kctd8 Sh3pxd2a Slc12a4 Dedd2 Cbx7 Myo1c Erg Osbpl6 Slc6a8 Gid4 Tbc1d16 Gria1 Kcnj15 Eps8l2 Nenf Oaz2 Nav2
Ilk Fam120b Plxna3 Efemp1 Fgf1 ADH1C Cbfa2t3 Nfia Ddah2 Cd151 Gprc5a Alas1 Hlf Fosb Catip Specc1l Zfp366 Esam Zfp609 Stard13 Plcb4 Slc43a3 Pdxk Ccdc187 Limch1
Grem2 Clstn1 Cdc42bpa Akap8l Sema3b Dpysl2 Cry2 Col6a3 Tsc22d1 Dstyk Bahcc1 Wdr6 Gpam Sphk2 Cecr2 Cnn1 Galnt18 Cmtm4 Atp2a3 Plpp3 Ppp2r5b Trabd2b Mustn1 Trarg1 Pcdh1
Ltbp1 Myh11 Frmd4a Efnb2 Ak9 Npnt Syt1 Tmem204 Dtna Sik1 Ifitm10 Col4a6 Pxdn CYP2F1 Cdk18 Fbln1 C1qtnf7 Ier5l Prss23 Oxr1 Ace Foxo3 Fgfr3 Gramd1c Wtip
Acer2 Samd4 Coq10b Patj Tsc22d3 Cnot12 Tubb2a Meis1 Sdc2 Afap1l1 Agap1 Hecw1 Itga8 Igfbp4 Ubqln4 Dnah3 Rassf7 Inafm2 Slc22a23 Apbb1 Klf9 Scnn1b Heg1 Porcn Gpc6
Frs3 Deptor Dennd2a Per1 Fbxo31 F2r Adgre5 Ttpal Arhgef26 Klf11 H6pd Ltbp3 Ackr3 Syt7 Maged1 Ap2a2 Esyt3 Vwf Calcrl Stk33 Myo1h Ptgfrn Sorbs1 Tle2 Flt4
Chst8 Rapgef3 Nedd4l Gramd2a Gbe1 Shroom4 Thbd Dstn Pard3 Tanc1 Tox2 Actg2 Cnksr3 6430548M08Rik Rhobtb1 Hsd11b1 Plxdc2 Kdr Dock9 Fam13a Sphk1 Fgf2 Krt80 Mbd1 Dusp3
Per2 Ids Fcgbp Por Lipg Marchf2 Best3 Tmbim1 Zdhhc1 Lima1 Pdgfrb Klf2 Tmprss2 Zdhhc3 Rps6ka2 Nme9 Sipa1l2 Pard6g Gpc3 Myo5c Tgm5 Arhgef17 Dctn4 Hilpda Fzd4
Chst4 Daam2 Pcsk5 Nbl1 Epb41l1 Rps14 Ltc4s Slc4a5 Mgll Nr3c2 Scnn1a Mmp11 Atp7b Tef Tcerg1l Vegfa Tcf21 Cfap46 Klhl21 Cdc42ep1 Runx1t1 Fbln2 Cyb561 Snrk Irf2bpl Nox4
